Organism: Homo sapiens
Source: Harmonizome dataset LINCS L1000 CMAP Signatures of Differentially Expressed Genes for Small Molecules
Set type: small molecule perturbation
Association: gene-small molecule associations by differential expression of gene following small molecule perturbation
Measurement: gene expression by L1000 assay

Increased expression (85):
SCD, PLS1, LAMP5, MYH11, ARMCX1, PCDH7, APOE, AKAP12, LGR4, ACTG2, VAT1, LAMA3, DKK3, PTN, PROM1, TPD52, AP1S2, 1060P11.3, SCNN1A, H1-2, CEACAM6, STON1, GULP1, PLK2, DHRS7,
VDAC1, PLAT, APOC1, CD163, IGF2BP3, CHRDL1, MYH10, JPT1, AHNAK2, IDS, PLN, SIK1, CTSC, CCL18, GPX3, NEFL, KIAA0485, SPP1, SLC7A7, HOXA5, TUBA4A, SGK1, OXA1L, FOXJ3, LAMB1,
ITM2A, TGM2, FILIP1L, MITF, TNC, MAOA, RAB31, MLLT11, TNNT1, SLC2A3, ME1, GPNMB, AKR1B1, PALLD, SLC5A6, XIST, CELF2, ST6GAL1, ABHD4, KCNMA1, AKT3, FYN, MAGEA3, TMSB15A, SYT1,
ATF3, VCAN, CAV2, PLAAT3, PEG3, EEF1A2, PEG10, CEACAM5, HSPA1A, RTN2

Decreased expression (44):
ADI1, ALDH5A1, ALDH6A1, AZGP1, C6orf62, CA2, CCL5, CLTB, CREB1, CX3CR1, CXCL12, CYBRD1, DDX3Y, DSP, EIF1AY, EMP1, ERAP1, FGFR3, FOSL1, FOXD1, HLA-B, ID1, ITGB1BP1, KDM5D, LOX,
LRRC41, LTF, MAFF, MARCKS, NFATC3, NGRN, NKX3-1, PPBP, PPIF, PTX3, REL, RPS4Y1, RTP4, SDC4, SH3YL1, TM9SF3, TNPO1, TP53, ZNF91

Gene set: BRD-K86797399_pracinostat_HA1E_24_h_0.04_um
